Gene set: MAP3K2
Species: Homo sapiens
Database: Harmonizome dataset CM4AI KOLF21J CRISPRi Gene Perturbation Atlas
Description: mitogen-activated protein kinase kinase kinase 2. The protein encoded by this gene is a member of serine/threonine protein kinase family. This kinase preferentially activates other kinases involved in the MAP kinase signaling pathway. This kinase has been shown to directly phosphorylate and activate Ikappa B kinases, and thus plays a role in NF-kappa B signaling pathway. This kinase has also been found to bind and activate protein kinase C-related kinase 2, which suggests its involvement in a regulated signaling process. [provided by RefSeq, Jul 2008] (NCBI Entrez Gene Database, 10746)
Set type: gene perturbation
Association: gene-gene perturbation associations by differential expression of gene A following perturbation of gene B
Measurement: gene expression by RNA-seq

Increased expression (253):
DUSP10 TRIM73 SLC39A5 SLC9C2 RAB36 TMEM190 TRPV3 B3GALT2 RDH8 CACNG1 TRIM72 SLC23A3 NME5 TMEM100 LRRC55 KCNJ4 SLC22A13 ATP4B ZNF705D GFAP TNC HPGD KCNIP3 OVCH1 RNF39
MAS1 CD6 SRGN MYH6 CNTN2 NR2F1 OR52A1 SPHK1 TMC2 PARP10 SLC28A2 PSCA TTLL9 MUSTN1 COL15A1 TBC1D3L MMP26 MYO1G WFDC12 C10orf67 C7orf78 SEMA3G PRR18 GPR75 UPK3A
C6orf118 STKLD1 LOC107986837 CFAP74 SLC22A16 SLC9A3 C1orf167 NXPE1 PCDHB12 PTPRB OAS3 FBXW12 IL12RB1 SCIMP ACTRT1 TXLNB NPAP1 RUNDC3A PXDC1 RIMBP2 HNF1B RNF183 RASSF10 PEAR1 F5
ADTRP PKP1 WNT3A SCG2 DUXB SPINK1 CX3CL1 CNTFR SHC4 PNPLA1 PCDHB4 GDF3 SLC25A45 EYA4 INSYN2B SNCB IHO1 MDFIC2 KLK4 CHRNA1 CCDC194 ANKRD53 CIMAP1D LRRC3 TEX19
DSC1 JSRP1 TREH GABRR1 FIBIN CAGE1 C2CD4B NUPR1 LMOD1 VWA7 NTN5 SCD5 GPR149 TEX53 DNAAF19 CNGB1 TTC29 CIROZ GOLGA8M LY6G6C SPMAP2L NAT1 INSL6 DAPL1 SLC38A8
LHX2 CD27 DUT-AS1 PFN4 RIBC1 NOTCH4 STRIT1 ITGAM CD22 RGPD5 SLCO1C1 ARSL GGTA1 CFAP410 RAB6D TMEM86A TENT5C CYP2C19 SLX1A SELP ALX4 ISLR2 C3AR1 IL17D GIPC3
OR51I2 IL33 AHSG NFIX CHRM4 MT1M KCNK9 BRDT CLIC5 CBY2 OR56A4 AMIGO1 CST7 AQP4 DGCR6 CCDC154 DUSP26 PIK3C2G NUTM2A SUN3 ODAD4 TMEM150B CCDC187 CIROP BMX
VXN CYP1A1 TINAGL1 MELTF PCDH9 FBXO46 FLRT1 HACD3 STAB2 USF1 SYCP3 UNC13D GARIN2 GTF2IRD2B MAMSTR ZBTB47 KLHL17 KCNAB1 ZNF442 BCL3 ACADM MRPL1 ACTL6A SLX4 EEIG2
YPEL4 SLC5A11 CWC22 MARCHF11 ASXL2 NUP88 COL19A1 PLA2G4A VPS11 GPN2 NUDT6 KLF9 ACOT6 MICOS10 EEF2K PBRM1 PRR3 GARS1 MXD1 CIAO3 ABHD3 PRMT3 DBT FBXO33 M6PR
RANBP6 STYK1 AAGAB COL14A1 ST6GALNAC3 SMC3 SHC1 ECSCR TSNAX DIS3L HDIP1 SEC24A CD82 PDGFB PDE5A RNASEH2A SLC35E3 RECQL5 SNCG VPS37C STON2 SCNN1A STPG4 TP53INP1 RHD
DNAI3 SLC49A4 GNPDA1

Decreased expression (155):
RHPN1 SDHAF1 INHBE TMEM234 GRID2IP NEK8 ZNF845 SLC1A2 DXO ZNF324 RBM44 RNFT1 HPS6 TBC1D10A ARSA ZNF688 IRX3 CD36 TULP2 ANKRD37 SLC22A1 GPR34 FAM107A ITIH2 DCAF12L2
CAV2 RAC2 NT5E SRRM5 TMED6 SH2D4B TEDC1 OR2A5 CFD ZNF497 MATCAP2 ARHGAP9 PCDHB10 TNFRSF1B POLR2J2 WNT4 PDE11A CCDC178 TYMP NCAN UTS2R TMEM233 CD200R1L SEPTIN5 ITGB3
PSPN PROS1 TPTE2 SOX8 ZKSCAN2 SERHL2 CP LYPD6 UTP14A ELOVL5 RGS7BP ZNF181 ACOT9 ZNF568 PCDH7 TBC1D32 LAMTOR1 SLC16A9 LSM2 RNF215 RPL15 AKR1C3 EID2B ZNF256 CDPF1
KRT10 PCDHA12 SIRPA KCTD11 GLI4 MAN1C1 TAFA5 ZNF461 PI4K2B TAGLN2 HSPA13 PLAGL1 NIPBL POGK DHX32 DDHD1 PLAC8L1 NPIPB12 C10orf95 NHERF1 DGKA NACAD PIGA AARD KCNK17
CHRNB1 PSD CYB561D2 USP21 GPX3 FAAH KIAA0319L KIF20B TTLL11 NFKBIL1 WWOX TRAPPC4 CEP72 CAMK2N2 COQ7 POFUT1 QARS1 PEX39 ANKRD44 TMEM198 PRSS48 RALY CA5B IL20RB CCDC25
RAB2A ATF1 SLC25A6 CUL9 WNT9A LYRM9 FBXO42 ATP7B EPS8L1 ZNF565 CLYBL ARL15 TMEM129 RTL4 SLC25A37 SEPTIN6 ATP5MC2 ARPC1A BAG4 SNX9 ANTXR1 INSIG2 TMEM219 GCH1 OGT
LAMP2 PPA2 C12orf57 PLEKHA4 ATP5MC3
